Organism: Homo sapiens
Source: Enrichr library RNAseq Automatic GEO Signatures Human
Set type: genes differentially expressed between conditions of a GEO RNA-seq study

Up-regulated or higher (250):
DUSP4, USH2A, SLC9C1, TP63, ELOVL5, BRD8, ZNF80, MARVELD2, FST, AR, ELP2, ACVR1, NPY1R, MAPT, KIFBP, CASQ2, APOB, COL17A1, ADCY1, NR4A2, OTOGL, CFAP57, FYB2, ERBB3, CAPN8,
ITGA2, SMYD1, PBX1, SLC26A3, RIMS4, KCTD3, MEGF9, GP2, POF1B, IGSF1, QNG1, USP6, SERPINA5, ATP8B1, GLUL, EEIG2, APOD, SLC25A24P1, TMPRSS6, RGS5, DCDC1, PGLYRP2, MEPE, KCNJ3, FSIP1,
RET, CFAP70, FAM241A, SCGB1D2, SEC14L2, BRINP3, YPEL2, DNMBP, SMIM14, SCUBE2, PARD6B, CDC14A, APOF, REEP1, GPR39, LCMT2, ADGRV1, CRACDL, DNAJC12, CT62, TSPYL1, FBXL17, TMEM26, RAB6C, CDH1,
CPHL1P, LAMA3, PTGR2, SLC22A5, RETREG3, ARMCX5, EML5, IL6ST, KCNC2, CTR9, CXXC4, GLRA3, KCNH1, PTPRT, AK8, WNT3, IFT70B, AGBL2, HIBCH, SLC30A1, MS4A8, NOX1, PGR, ITIH6, FRMPD2,
SYDE2, GPD2, CDC50B, ELOVL2, INPP4B, PIP, GSPT1, COL4A6, RP5-1028K7.3, NR2E3, FOXA1, SYTL4, SYTL5, TAT, GCNT4, TTC39A, RAPGEF4, KAT6B, ACADSB, ASB8, SPATA4, BMPR1B, ATP7A, VSTM2A, ZXDB,
CAPN11, NAT1, ADAMTS19, PAMR1, CFAP61, KSR2, ERBB4, SERPINA6, PDE5A, PSEN1, DNAH7, FAAH2, MTA3, IRGM, HGD, ELAPOR1, KIF16B, PPP2R5A, RNF103, SH3BGRL, SGK3, SERPINA11, RBM24, WWP1, NEK10,
ALDOB, OCLN, SPOPL, ATP1A4, RNF141, NOSTRIN, PEX12, MAMDC2, CTD-2207O23.3, AREG, PRKAA2, CXADRP3, TCN1, AMT, ABCC8, ZNF830, AGR3, ARMCX3, HNRNPH2, SLC39A6, ATP8A2P1, FLT3, CERS2, PDZK1, CFAP210,
PTP4A2, EXD2, SIGLEC15, IFT70A, SLC9A4, SLC19A2, MRTFB, HSPA1L, CNTD1, PRRC1, TCTN1, TTC8, WNK4, LIN7A, MYL7, HMGCS2, AGTR1, C7, TMBIM6, BRDT, HHAT, APPL2, ARHGAP36, SLC30A8, PLAT,
RASEF, TMEM41B, SDR16C5, USP30, GOLM2, DNAAF11, RGS22, ANO1, RPS6KA6, IGF1R, LIG3, SERPINA9, BAZ2B, POTEKP, SIAH2, MAGEE1, TMEM87B, C5AR2, ACOX2, MAGI3, AFF3, MICAL2, ENPP5, ACSM1, GSTM3,
MPP7, UGCG, FAM221B, MUCL1, RNASE4, CD200, ATOSA, ANKRD30A, PPP6C, CEACAM7, ACSS3, TPRG1, VN1R85P, COL4A5, VIL1, NPTN, IL20, PKIB, SLC28A2, TRAF5, DNALI1, TCEAL4, SLC12A2, MRPS30, LEF1

Down-regulated or lower (250):
ABHD16B, ABHD17A, ABHD8, AC004967.7, AC004985.12, AC005943.2, ACSF3, ADAT3, ADRM1, ALKBH7, AMDHD2, ANGPTL6, ANKRD30BL, ANTKMT, AP5Z1, APBA3, APOE, APRT, ARHGEF19, ARMC6, ARPC1B, ATAD3A, ATAD3B, BCL2L12, BIN1,
C19orf25, C19orf48P, C1orf122, C1orf159, C1QA, C1QB, C1QC, CACTIN, CAPN10, CARD9, CCDC85B, CD14, CDC42EP5, CDK10, CEBPB, CHAC1, CHCHD10, CHMP1A, CHST13, CLDND2, CMTM1, COMTD1, CROCCP2, CSNK1G2, CTC-479C5.12,
CTRL, CTU1, CTU2, CYBA, DCPS, DEF8, DNLZ, DOHH, DVL1, E2F4, EEF1A1P13, EEF1A1P5, EFHD2, EMILIN2, ESRRA, EVI5L, FAM174C, FAM89B, FBXL15, FBXW5, FCGR3B, FMC1-LUC7L2, FNDC10, FTH1P7, FTL,
FTLP3, GADD45GIP1, GALNS, GIPC1, GNB1L, GOLGA2P10, GRK6, GSTP1, H1-10, H2AX, HES4, HNRNPCP2, HPCAL1, HSPA6, IMPA2, INAFM1, IRAK1, IRF3, IRX6, JOSD2, KCNAB2, KCNG2, KCNIP3, KCTD17, LA16C-60H5.7,
LGALS1, LIME1, LIMS3, LRFN4, LRP3, LRWD1, MAP3K11, MESP1, METRNL, METTL26, MFSD12, MGAT1, MIB2, MIIP, MRPL4, MRPL41, MTCO1P12, MVB12A, MVD, NCLN, NDUFS7, NICOL1, NR1H2, NUDT8, OGG1,
PANX2, PAXX, PDF, PDLIM2, PDXK, PFKL, PITPNM1, PITX1, PLEKHM2, PLTP, POLD1, PPIAP22, PPP1R12C, PPP1R14B, PRR5, PRR7, PRRX2, PRSS36, PSMB10, PSMC1P1, PUSL1, RAB3IL1, RASA4B, RBM14-RBM4, RBM38,
REEP4, RELL2, RELT, REX1BD, RGS14, RGS19, RHBDD3, RILP, RNF126, RNF166, RP11-216M21.1, RP11-315D16.2, RP11-49K24.6, RP11-5A19.5, RP11-864I4.1, RP11-864N7.2, RP13-608F4.5, RP3-449O17.1, RP4-583P15.15, RPL13AP5, RPL13AP7, RPL7P9, RPS19BP1, RPS2, RPS28P7,
RPS6KA4, RPUSD1, RRP7BP, SAC3D1, SCAND1, SDF2L1, SDF4, SH2B2, SH3BGRL3, SIPA1, SLC11A1, SLC22A31, SLC29A4, SLC2A4RG, SLC2A6, SLC66A2, SLC75A1, SLC7A5, SLC7A5P1, SLCO4A1, SLX9, SNAPC2, SNX8, SPATA2L, SPATC1L,
SPINDOC, SRM, SSBP4, STK25, STX10, SYTL3, TCF25, TEDC1, TEDC2, TEKTIP1, TMEM160, TMEM238, TMPRSS13, TMUB1, TNFRSF18, TOMM40, TPGS1, TRABD, TRADD, TRAPPC5, TRPM2, TSPAN4, TSPO, TSR3, TTYH3,
TYROBP, U47924.6, UBE2S, UBTD1, UPP1, UQCRFS1P1, VMO1, VPS9D1, WDR4, WDR86, XRCC3, YDJC, YIF1B, ZBTB17, ZNF296, ZNF358, ZNF414, ZNF428, ZNF524, ZNF598, ZNF653, ZNF787, ZNF837, ZNRF1, ZNRF2P1

Gene list: Exploratory Germline Brca1 Brca2 GSE149276 1
Study: GSE149276
